Mapping Allelome Tissue-Specific Allelic GSE75957 21
Mus musculus, Enrichr library RNAseq Automatic GEO Signatures Mouse

Study: GSE75957
Set type: genes differentially expressed between conditions of a GEO RNA-seq study

Up-regulated or higher (250):
Cacnb2, Sox4, Rhoq, Tle5, Akap6, Myom1, Dmd, Fbln2, Zfp629, Cdh13, Ehbp1l1, Tpm1, Lrrc39, Igfbp5, Hey2, Atp5mf, Cdh11, Dpysl3, Zcchc24, Zeb1, Uqcr11, Myh7b, Eno3, Dpysl2, Rbm20,
Hmcn1, Ndufb4c, mt-Nd3, Postn, Rpl35, Pdlim5, Pam, Tceal7, Vim, Ndufa5, Hdac9, Usp28, Corin, Phf20l1, Slc25a4, Jph2, Actc1, Xirp1, Pkia, Svil, Fabp4, Zeb2, Prkca, Sdhb, Mybpc3,
Msi2, Clasp1, Prkag2, Cpe, Retreg1, Ptbp2, Casq2, Mtus2, Sod2, S100a1, Pdk1, Cdh2, Ldb3, Chchd3, Nfib, Slc4a3, Lbh, Gng2, Abcc9, Lama4, Alpk3, mt-Atp8, Myom2, Ndufa12-ps, Tln2,
Ncapd2, Ndufa12, Aco2, mt-Co3, Ppp1r12b, Trim55, Tceal8, Prkaa2, Dip2c, Art3, Sspn, Pdzrn3, Atp5pd, Cacna1c, Bmp7, Atp2a2, Lama2, Rragd, Myl3, Antxr2, Ppm1k, Thra, Col4a5, Atp5mk, Txlnb,
Homer1, Usp13, Creb5, Ccdc8, Pcdh7, Fhod3, Idh2, Idh3a, Map3k20, Ror1, Tbx20, Spon1, Acsl1, Grb10, Adamts1, Klhl23, Cd81, Fam81a, Itpr2, Ndufv2, Flnc, Lrrfip1, Atp5if1, Pdhb, Myh7,
Cox6b1, Tmod1, Igf2r, Ank2, Gja5, Gm21769, Uqcrb, Pygm, Hsdl2, Adcy5, Cemip2, Sucla2, Gask1b, Hk1, Myl4, Cox5b, Bcam, Ccdc141, Ppargc1a, Ndufs1, Agl, Nrp1, Dmpk, Ndufb9, Cox6c,
Anxa6, Cavin2, Atp5f1c, Mbnl1, H2ac25, Rbms3, Clip4, Tnni1, Bzw2, Gm13341, Des, Pgam2, Gata6, Smpx, Lclat1, Irs1, Inpp4b, Adamts6, Armcx3, Nrap, Ppip5k2, Hacd1, Ccdc107, Vcam1, Myl9,
Fyco1, Pdha1, Alpk2, Hopx, Cxadr, Cryab, Popdc2, Cav1, Ppp1r14c, Acot13, Gata4, Emilin2, Plce1, Cox7a1, Scn5a, Tmem47, Sptb, Srl, Zfp266, Cspg4, Ryr2, Gbe1, Fry, Myzap, Ide,
Gas6, Mef2c, Cap2, Rrad, Arhgap35, Tnnt2, Aldh1l2, Actn2, Armh4, Strip2, Ak1, Phtf2, Nipsnap2, Lmo7, Cox7b, Sorbs2, Asb2, Gja1, Ndrg2, Tnnc1, Rabgap1l, Ppp1r3b, Pmpcb, Rcan2, Mylk3,
Mtrnr2l7, Sulf1, Pygb, Adcy6, Sh3bgr, Gm10053, Cycs, RP24-560O24.2, Gk, Klhl31, Rhobtb3, Mef2a, Grk3, Gyg1, Wls, Nnt, Slc8a1, Rnf207, Ppp1r3c, Ttn, Tnni3, Syne1, Asph, Nebl, Atp5po

Down-regulated or lower (250):
Cdh3, Tgoln1, Natd1, Adcy7, Lima1, S100a6, Cdkn1c, Ralbp1, Mtmr4, Dhcr24, Ptbp3, Mtmr10, Tnfaip2, Anxa4, Trim25, Mta3, Psap, Ube2z, Noct, Gprc5c, Stxbp2, Pard6g, Khnyn, Cd63, Hmgn5,
Pde10a, Gata2, Ly6e, Ppfibp2, Src, Abcb1b, Dusp9, Rhox5, Pard6b, Lasp1, Slc4a2, Zfp655, Itpk1, Slc22a23, Trpv2, Myof, Cited2, Krt8, Pparg, Bclaf3, Ube2h, Septin4, Nabp1, Ca2, Krt18,
Atxn10, Zfand2a, Pcbp1, Plvap, Gm8797, Slc39a14, Cd320, Gpr137b, Slc3a2, Zc3hav1, Snx9, Cmtm4, Adgrf5, Basp1, Senp2, Afap1l2, Kdm1b, Mvp, Plxnb1, Dlg5, Phf13, Klhl13, Ankrd13a, Pdlim1, Camsap3,
Tmcc3, Kazn, Atp6v0c, Tpcn1, Llgl2, Slc38a6, Mme, Cd164, Serpinb9b, Iqgap2, Adgrg6, Carmil1, Slc30a1, Fstl3, C2cd2, Hsd17b11, Tram2, Arhgef1, Tnk2, Cul4b, Pip4k2c, Fmo1, Niban2, Fscn1, Slc30a4,
Maoa, Vat1, Ets2, Samd8, Tns3, Magec2, Plekhh1, Por, Eps8l2, Arhgef5, Ube2o, Pdcd4, Slc7a5, Ddrgk1, Bcar3, Glmp, Rapgef1, Slc26a2, Tinagl1, Brpf3, Uba6, Rnd2, Kit, Dock8, Fbxl19,
Spint2, Lzts2, Itga3, Jade3, Arhgef6, Zbtb10, Wnk3, Mbnl3, Erlin2, Plbd1, Slc2a1, Prkcz, Slc13a4, Naga, Adgrg1, Fhod1, Baiap2, Creb3, Sin3b, Tbrg1, Rflnb, Rps2, Podxl, Vasp, Lgals9,
Cald1, Actg1, Slc7a1, Rap2c, Gm11410, Peg3, Jup, Plekha6, Exoc3l4, Slc45a4, Sema4d, Tmem37, Myh9, Oaf, Abhd2, Dock9, Peg10, Tmem150a, Nectin2, Krt7, Clip2, Nrk, Ldlrap1, Tspan14, Lpcat3,
Las1l, St6galnac2, Wwc1, Trim41, Efnb1, Phlpp2, Septin5, Septin9, Epn3, Eif1, Unc119b, Lgals3, Rxra, Atp6v0d1, H2-D1, Phf8, Gigyf2, Procr, Ahcyl2, Sfmbt2, Inf2, Elovl1, Rps6ka1, Gm2a, Otud5,
Kank1, Lepr, Hand1, Atp11a, Ext2, Tdrp, Bahd1, Epas1, Krt19, Cyb5r3, Pex5, Tle3, Shisa5, Anp32b, Amot, Ehd1, Vav2, Alpl, Sdc1, Lama1, Stard8, Tagln2, Bbx, Dlgap4, Jade1,
Tmem59, Dlk1, Palm, Zim1, Dsc2, Anxa11, Slc40a1, Ndrg1, Cd9, Etl4, Tfrc, Flnb, Igfbp2, Dock5, Slc38a1, Rbms2, Poldip3, Actr2, Gns, Serpine2, Btg2, Arid3a, Slc38a4, Hbb-y, Cds1
